Gene list: Expression In Retina Of 9 Wk R6/2 HD Mice GSE3634
Species: Homo sapiens
Database: Enrichr library HDSigDB Human 2021
Study: GSE3634
Set type: gene signatures collected for Huntington's disease research
Resource: https://www.hdinhd.org/

Genes (117):
- CLPB (ClpB family mitochondrial disaggregase)
- ELOVL2 (ELOVL fatty acid elongase 2)
- AKR1B15 (aldo-keto reductase family 1 member B15)
- WDR75 (WD repeat domain 75)
- RDH12 (retinol dehydrogenase 12)
- FGF17 (fibroblast growth factor 17)
- RPRM (reprimo, TP53 dependent G2 arrest mediator homolog)
- LYNX1 (Ly6/neurotoxin 1)
- IRGM (immunity related GTPase M)
- NXPH1 (neurexophilin 1)
- NGFR (nerve growth factor receptor)
- RTBDN (retbindin)
- AP2A2 (adaptor related protein complex 2 subunit alpha 2)
- CHRNA6 (cholinergic receptor nicotinic alpha 6 subunit)
- PRIMA1 (proline rich membrane anchor 1)
- CLEC2D (C-type lectin domain family 2 member D)
- BIRC8 (baculoviral IAP repeat containing 8)
- POLG2 (DNA polymerase gamma 2, accessory subunit)
- STAC2 (SH3 and cysteine rich domain 2)
- CELA2A (chymotrypsin like elastase 2A)
- GFAP (glial fibrillary acidic protein)
- GPSM3 (G protein signaling modulator 3)
- TDRD7 (tudor domain containing 7)
- TFAP2A (transcription factor AP-2 alpha)
- GNAT2 (G protein subunit alpha transducin 2)
- OPN1SW (opsin 1, short wave sensitive)
- OPN1MW3 (opsin 1, medium wave sensitive 3)
- CSF3 (colony stimulating factor 3)
- TNFSF12-TNFSF13 (TNFSF12-TNFSF13 readthrough)
- TAP2 (transporter 2, ATP binding cassette subfamily B member)
- AQP1 (aquaporin 1 (Colton blood group))
- KCNB1 (potassium voltage-gated channel subfamily B member 1)
- LYNX1-SLURP2 (LYNX1-SLURP2 readthrough)
- CKMT1B (creatine kinase, mitochondrial 1B)
- PTPRK (protein tyrosine phosphatase receptor type K)
- TNFSF12 (TNF superfamily member 12)
- CALB2 (calbindin 2)
- RASD2 (RASD family member 2)
- TMLHE (trimethyllysine hydroxylase, epsilon)
- NES (nestin)
- ABCA1 (ATP binding cassette subfamily A member 1)
- SERINC4 (serine incorporator 4)
- IGFBP4 (insulin like growth factor binding protein 4)
- SAMD11 (sterile alpha motif domain containing 11)
- PPP2R5C (protein phosphatase 2 regulatory subunit B'gamma)
- MEF2C (myocyte enhancer factor 2C)
- DPPA4 (developmental pluripotency associated 4)
- LPL (lipoprotein lipase)
- UCKL1 (uridine-cytidine kinase 1 like 1)
- OPN1MW2 (opsin 1, medium wave sensitive 2)
- BUB1B (BUB1 mitotic checkpoint serine/threonine kinase B)
- CYP51A1 (cytochrome P450 family 51 subfamily A member 1)
- RHO (rhodopsin)
- PTER (phosphotriesterase related)
- FNDC1 (fibronectin type III domain containing 1)
- KPNA2 (karyopherin subunit alpha 2)
- OPN1MW (opsin 1, medium wave sensitive)
- GRK1 (G protein-coupled receptor kinase 1)
- XIAP (X-linked inhibitor of apoptosis)
- TRDN (triadin)
- POLR3K (RNA polymerase III subunit K)
- DNAJC15 (DnaJ heat shock protein family (Hsp40) member C15)
- VIP (vasoactive intestinal peptide)
- CKMT1A (creatine kinase, mitochondrial 1A)
- CSRP3 (cysteine and glycine rich protein 3)
- GLO1 (glyoxalase I)
- ALPK2 (alpha kinase 2)
- PDE6H (phosphodiesterase 6H)
- TNFSF13 (TNF superfamily member 13)
- OPN1LW (opsin 1, long wave sensitive)
- TTYH2 (tweety family member 2)
- MGLL (monoglyceride lipase)
- CELA2B (chymotrypsin like elastase 2B)
- SOSTDC1 (sclerostin domain containing 1)
- ROM1 (retinal outer segment membrane protein 1)
- FGF1 (fibroblast growth factor 1)
- CABP5 (calcium binding protein 5)
- CHRNA3 (cholinergic receptor nicotinic alpha 3 subunit)
- GRTP1 (growth hormone regulated TBC protein 1)
- KCNJ14 (potassium inwardly rectifying channel subfamily J member 14)
- ATP6V1D (ATPase H+ transporting V1 subunit D)
- TAC3 (tachykinin precursor 3)
- PAX6 (paired box 6)
- RABGEF1 (RAB guanine nucleotide exchange factor 1)
- C1QL3 (complement C1q like 3)
- ARR3 (arrestin 3)
- REEP6 (receptor accessory protein 6)
- STAT3 (signal transducer and activator of transcription 3)
- SSR4 (signal sequence receptor subunit 4)
- DPF3 (double PHD fingers 3)
- HBA1 (hemoglobin subunit alpha 1)
- WWOX (WW domain containing oxidoreductase)
- KCNE2 (potassium voltage-gated channel subfamily E regulatory subunit 2)
- CACNA2D3 (calcium voltage-gated channel auxiliary subunit alpha2delta 3)
- AKR1B10 (aldo-keto reductase family 1 member B10)
- CABP1 (calcium binding protein 1)
- KCNIP1 (potassium voltage-gated channel interacting protein 1)
- SSBP4 (single stranded DNA binding protein 4)
- CSDC2 (cold shock domain containing C2)
- STK35 (serine/threonine kinase 35)
- HBA2 (hemoglobin subunit alpha 2)
- PLPP2 (phospholipid phosphatase 2)
- WNT10A (Wnt family member 10A)
- SYNCRIP (synaptotagmin binding cytoplasmic RNA interacting protein)
- HUNK (hormonally up-regulated Neu-associated kinase)
- GUCD1 (guanylyl cyclase domain containing 1)
- ADIPOR1 (adiponectin receptor 1)
- CARTPT (CART prepropeptide)
- CXCL14 (C-X-C motif chemokine ligand 14)
- RGS4 (regulator of G protein signaling 4)
- ALDOC (aldolase, fructose-bisphosphate C)
- SPAG5 (sperm associated antigen 5)
- ESRRB (estrogen related receptor beta)
- RNF123 (ring finger protein 123)
- PCP2 (Purkinje cell protein 2)
- COL5A2 (collagen type V alpha 2 chain)
- DBP (D-box binding PAR bZIP transcription factor)
